CPC002 HA1E 24H-naloxone hydrochloride-10.0
Homo sapiens, Enrichr library LINCS L1000 Chem Pert

Set type: genes differentially expressed after treatment with a drug or compound
Resource: https://clue.io/

Up-regulated or higher (66):
EXT1, WASHC3, KIF22, KCNJ5, JPT2, POU4F2, PRAF2, PRPF18, ARID4B, KHDRBS3, YME1L1, PEBP1, TG, YRDC, HAVCR1, CTNNAL1, MLEC, RBKS, FLJ42627, IDS, CHAC1, IQSEC3, DNMT1, HTR5A, CXCR5,
HMGA2, RPA1, NPRL3, TBC1D1, REEP4, SEC63, NRXN2, MYO1F, PRKCI, RREB1, PGAM1, ADAR, DLD, ITGB1BP1, CYP2E1, IRF1, ATP1B1, IGF1R, HACL2, NPEPL1, MARS1, CLOCK, IL16, TAPBPL, PATJ,
GNG5, TMPRSS3, FASTKD5, FOXM1, KRT5, IGHMBP2, PAH, DEFB1, NFKBIB, APOOL, IREB2, EI24, TJAP1, UBR7, MEAK7, ELOVL6

Down-regulated or lower (22):
ABCC6, ABCD1, ADCY2, AKR1C1, B3GALT2, BABAM2, CCDC33, CCDC40, CD3G, COMT, CSH1, DHRS12, DLC1, DRD1, EPHA7, GATA3, HADHA, HLF, HTT, ILK, MYDGF, PUM2
